Set: ALK KD HUMAN GSE7578 SAMPLE 132
Species: Homo sapiens
Database: KEA3, kinase perturbations GEO library
Content: genes that change after a single kinase is perturbed (GEO study)

Genes (299):
CLK2, NEDD8, BOC, MRPL32, HSPA8, GNPDA1, CD9, SRP14, CSK, PTPRF, PSMG1, PARP1, UBB, CCN1, CD63, IFITM1, TIMM8B, NOP10, MT-CO2, PLOD3, UQCRQ, TM2D3, MAPRE1, TMEM258, ATP6V0B,
STX17-AS1, RPS16, SEC61A1, TTC14, MIR1244-3, TAGLN2, F2RL1, EDIL3, IFI6, HMGN2, UHRF2, EFNB2, IFITM3, KPNA2, MX1, NBPF15, EIF3D, LAPTM4B, IRF2BPL, PAM, LRRC8A, PPP1CC, MFAP2, TTC3, CDC26,
NDUFS2, CSDE1, S100A2, TMEM123, SNAPIN, RBFOX2, SEMA3E, BUB3, ABHD3, CPSF4, CCT3, MRPS2, VARS2, REEP5, IER3, PTTG1IP, IFI44, ADAR, HLA-A, DNM3OS, GGH, LAP3, IFI27, PCOLCE, CD164,
DBI, CTSH, LAMB1, TMX2, PRDX5, RCC2, S100A6, HNRNPH1, BAMBI, CHCHD2, SPARC, PRPF8, CLSTN1, IGFBP6, ISCA2, PTRH2, LGALS3BP, MIS12, ITM2B, TMSB15A, POLE3, SSR2, TUBB, PHB2, CBX6,
UCHL1, DPYSL3, TRIM28, EFEMP1, EGR1, GANAB, COL5A2, TOMM7, BABAM1, DDOST, CCN2, PPP2R1A, GNA13, TMA7, PSMD3, PIK3R1, HLA-C, RPS19, BEX1, AP1G2, CD81, RTN3, ATP5PB, EEF2, PCDHGA11,
PTN, FUCA2, PSAP, H2BC12, TNFSF10, HMGCR, GRN, IFIT3, DDX39B, RPS2, TGFBI, ARL6IP1, ATP2C1, VKORC1, RPS13, TIMP2, LY6E, MXRA5, GTF2IP1, HSPBP1, TUBB3, FXYD6, LRRN3, STUB1, RPL41,
MRPS35, GAS1, PCDHB2, RTN4, BST2, SORT1, SRP9, NDUFB11, RPL8, NRAS, LRRC47, B2M, GSKIP, NDUFS3, IFNGR2, HSPA1B, TUBA1A, ANAPC13, TMEM132D, GPS1, RPL11, CDK2AP1, IFI44L, MT-ND4, IGFBP3,
DNAJA1, MAGED1, SNRPF, DDAH1, SERBP1, SPOCK1, MARCKSL1, ATRAID, DNMT1, MAEA, SMIM30, SULF1, KIF18B, PENK, PPT1, HLA-B, C18orf32, SULF2, NUCLEOLIN, SUPT16H, NBPF14, UBLCP1, EIF4A3, ATP6AP2, MAGEC1,
FAM162A, MAP3K4, NORAD, PABPC4, DTX3L, TMBIM4, PCDHB5, MCM3, TNFRSF19, DDX24, TRMT112, KRT10, TUBB4B, SERINC3, EMP3, CALM1, ARPC1A, SOX9, PRSS23, ATP6V1A, MRPL34, ISG15, MGP, TMEM59, PCDH8,
NPLOC4, BCAP31, SPANXC, PURB, CDC42EP3, NACA4P, QARS, ATP6V0D1, HERPUD2, HDHD2, SPG21, LAMTOR1, TNS3, VOPP1, RAD51AP1, MINPP1, PSMA6, H3-3B, PDCD10, RNASEK, EFHD1, SRSF11, IER2, BANF1, HSP90AB1,
IGFBP5, PPIC, DDR1, IFITM2, COL3A1, H3P6, LRRC17, UBR7, FAM32A, SKIC2, TMEM167A, CTSV, COL1A2, DHCR24, FSTL1, TMOD1, SOX4, FAM156B, H2BC5, PGM2L1, OS9, FNBP1L, RACK1, DDX39A, ANXA2,
ZMPSTE24, PALLD, MAGED2, FILIP1L, NPC2, RPL34, TXNDC15, RNPS1, PLS3, C12orf57, YTHDF2, GABARAP, PSMA4, UQCR11, NIPSNAP2, RGS2, RACGAP1, RPS4X, HSPA1A, PSMB4, IRF9, LMNB1, TM9SF2, COX8A
